Gene list: megestrol-5013
Species: Homo sapiens
Database: Harmonizome dataset CMAP Signatures of Differentially Expressed Genes for Small Molecules
Set type: small molecule perturbation
Association: gene-small molecule associations by differential expression of gene following small molecule perturbation
Measurement: gene expression by microarray

Increased expression (98):
ADAM22, ALDH7A1, AQP3, BLVRA, CALCR, CD52, CDC14B, CLDN1, CRHR2, CRKL, DAPK2, DOCK5, DYRK3, ECE1, EFNB3, EGR3, ERN2, ESR1, ETV5, FGF18, FLJ11292, FSCN1, GGT1, GJB3, GK,
GLRA2, GLYR1, H2AX, HERC3, HIPK3, HIVEP3, HMGCS1, HR, HSD17B14, IFI27, IFI6, IFITM1, IL27RA, IL6ST, ING1, ISG15, ITGB3, JAK2, KCNQ3, KIF5C, KLF6, KLHL25, KLRG1, LENEP, LLGL1,
LOC644450, LTBP2, MAFF, MARK4, MLXIP, MMP3, MST1, MYBL1, NAA80, NR4A1, OSBPL10, OVOL1, PDE6B, PPIL2, PTHLH, PTPN1, PTPN11, PVR, RB1, RGS12, RPL7, RPS6KA6, RUNX1, SEL1L, SGCE,
SKP2, SLC12A4, SLC24A3, SLC43A3, SLC6A13, SLC6A6, SLC7A1, SMAD6, SRCAP, STEAP4, SYBU, TEF, TENT5C, THBS1, TMEM63A, TP63, TRAIP, TSPAN9, VNN2, ZBED4, ZNF37BP, ZNF589, ZNF76

Decreased expression (97):
A1CF, A4GALT, AGBL5, AGMAT, ALDH1A3, ALPK1, AMDHD2, ARID3B, ARRB1, ASPSCR1, BLNK, CA5BP1, CALCOCO1, CAPG, CATSPERZ, CEBPA, CFAP44, CLSTN2, CNKSR1, CNNM4, CPEB3, CUL9, DEAF1, DZANK1, EFNA3,
EHHADH, F2R, FAAP24, FAM50B, FAN1, GABRB2, GBF1, GLI3, GNG4, HLA-DMA, JMJD4, KCNF1, KIF13B, LMO2, MAB21L4, MC1R, METTL25B, MFHAS1, MSI1, N4BP3, NME5, NRSN2, NSD1, NT5E, OPA3,
OR12D2, PACSIN3, PAN2, PCF11, PER3, PIK3C2B, PLCB3, PLEKHG6, PLEKHM2, PRELID3A, PRICKLE3, PRKX, PTK6, RAB30, RAB3D, RFTN1, RHBDF2, RNF122, RPAP1, S100A9, SCD5, SEMA4A, SEZ6L2, SH2D4A, SIX1,
SLC26A6, SRD5A3, TCTN1, TM6SF1, TMC5, TMEM242, TMEM254, TNS3, TPRA1, TRIM21, TRIM66, TSGA10, TTC23, TTC33, TUT1, WLS, ZBTB25, ZBTB48, ZNF205, ZNF639, ZNF696, ZNF862
